# IRF7 KD HUMAN GSE50588 CREEDSID GENE 2786 UP

Organism: Homo sapiens
Source: ChEA3 benchmark signatures
Content: genes that go up after a single transcription factor is knocked out, knocked down or overexpressed (GEO study)

Genes (314):
ACTN1, ADAM19, ADH5, ADPGK, ADPRS, AFF1, AIF1, ALDH5A1, ALDOC, ALOX5AP, ANKRD37, AP1G1, AP4E1, APLP2, APOBEC3G, AS3MT, ASB2, ATOX1, ATP1B1, B3GNT2, B9D2, BATF3, BCL10, BCL2, BCL3,
BCO1, BEND4, BHLHE40, BNIP3L, BRI3, BTBD7, BTG2, CAMP, CARD6, CARHSP1, CARMIL1, CASP2, CBX3, CCL17, CCR6, CD1D, CD69, CD83, CDCA8, CDH2, CDS2, CENPL, CEP135, CERS6, CES2,
CETN3, CLEC2D, CMIP, CMTM3, CMTM6, CNN3, CNR1, COL5A1, COMMD5, CXCL10, CXCL9, CXCR4, CXXC5, CYBRD1, DDIT4, DDX60, DEK, DMXL2, DNAJC7, DPYS, DTX3L, DUSP1, DUSP6, EBI3, EDN1,
EFCAB11, EFCAB14, EGLN1, EGLN3, EGR1, EIF6, ELOVL1, ENPP2, ENPP4, EPB41L4A, EPSTI1, EXTL2, FAM117B, FANCD2, FBXL20, FCRL4, FEM1B, FEZ2, FFAR2, FHL3, FKBP1A, FOS, FSCN1, FSTL3, GABARAPL2,
GADD45GIP1, GBP1, GBP4, GCHFR, GNAI2, GNG5, GNG8, GPR18, GRM8, GRPEL1, GTF2H3, HCST, HENMT1, HERC6, HES4, HGSNAT, HK2, HLA-DRB6, HMGB2, HMGN2, HNF1B, HNF4G, HNRNPH1, HOGA1, HTRA2,
IDO2, IER5, IFI27, IFI35, IFI6, IFIT1, IFIT3, IFITM2, IFITM3, IGFBP4, IGFLR1, IL27RA, IL4I1, INPP5B, INSIG2, IP6K2, IREB2, ISG15, ISG20, ITGAV, KCNV1, KCTD5, KDM3A, KHSRP, KIAA0319L,
KLHL28, L3HYPDH, LAMTOR2, LAP3, LBR, LGALS3BP, LPAR1, LRRC28, LTB, LYZ, MAP2K2, MAP3K1, MAPRE2, MBOAT1, MCM4, MCTP2, MED30, MGAT1, MIDEAS, MIDN, MIR106A, MIR335, MKNK2, MOCS1, MSRB1,
MT1X, MTA2, MTF1, MX2, MYO6, MYRF, NANOS3, NARF, NCKAP1, NEDD1, NEK7, NFE2L3, NIBAN2, NOB1, NR3C1, NRP1, NUTF2, OAS1, OCIAD2, OPN3, OR7G2, PAPSS1, PAQR8, PARD6G, PATE3,
PDE4A, PDE4B, PDK1, PDLIM5, PFKFB3, PFKFB4, PIH1D1, PILRA, PLAAT2, PLAAT4, PLIN3, PLSCR1, POFUT4, PPIL1, PRMT1, PRRT3, PSMA4, PTAFR, PTMS, PTOV1, PTPRK, PXT1, PYCARD, RAB11A, RAB18,
RAB29, RAB33A, RABL3, RASSF7, RDH11, RGS16, RGS2, RHOU, RMI2, RMND5B, RNASE6, RNF115, RNF122, RP2, RPE, RPL13P5, RPS16, RRM2B, RSAD2, RSBN1L, RSPRY1, RXRA, S100A11, S1PR1, SACM1L,
SAV1, SC5D, SCRN1, SELL, SERPINB9, SERPINH1, SIRT6, SKAP2, SLC10A7, SLC16A3, SLC22A23, SLC25A29, SLC2A1, SLC30A7, SNORA49, SNORD13, SNORD89, SNRNP40, SP110, SPAG1, SPATS2L, STX17, STX4, SUGT1, SVBP,
TAF12, TAF2, TAGLN2, TBC1D4, TCFL5, TCL1A, TENT5C, THRAP3, TMEM200A, TMEM223, TMEM50A, TNFRSF11A, TNFRSF11B, TNFRSF4, TNFSF11, TNFSF13B, TNIP3, TNRC6B, TPGS2, TPT1, TSEN34, TUBB2B, TXN2, U2AF1L4, UHMK1,
VPREB3, WDR48, WFDC2, XAF1, XCL1, XKR8, ZFP1, ZMAT5, ZNF280B, ZNF296, ZNF395, ZNF433, ZNF654, ZNF804A
